LJP006 A549 24H-dasatinib-0.12
Homo sapiens, Enrichr library LINCS L1000 Chem Pert

Set type: genes differentially expressed after treatment with a drug or compound
Resource: https://clue.io/

Up-regulated or higher (38):
- AGR2 (anterior gradient 2, protein disulphide isomerase family member)
- AGTR1 (angiotensin II receptor type 1)
- BDKRB2 (bradykinin receptor B2)
- CA12 (carbonic anhydrase 12)
- CDH1 (cadherin 1)
- CEACAM5 (CEA cell adhesion molecule 5)
- CRYM (crystallin mu)
- CTSK (cathepsin K)
- DDX17 (DEAD-box helicase 17)
- DNAJC12 (DnaJ heat shock protein family (Hsp40) member C12)
- ERBB3 (erb-b2 receptor tyrosine kinase 3)
- FCGBP (Fc gamma binding protein)
- FXYD3 (FXYD domain containing ion transport regulator 3)
- GPI (glucose-6-phosphate isomerase)
- GPX2 (glutathione peroxidase 2)
- IQGAP1 (IQ motif containing GTPase activating protein 1)
- KRT14 (keratin 14)
- LXN (latexin)
- MLPH (melanophilin)
- MUC5B (mucin 5B, oligomeric mucus/gel-forming)
- NR4A2 (nuclear receptor subfamily 4 group A member 2)
- NRIP1 (nuclear receptor interacting protein 1)
- NT5E (5'-nucleotidase ecto)
- P4HB (prolyl 4-hydroxylase subunit beta)
- PERP (p53 apoptosis effector related to PMP22)
- PTGS2 (prostaglandin-endoperoxide synthase 2)
- RAP1GAP (RAP1 GTPase activating protein)
- RGS1 (regulator of G protein signaling 1)
- SCUBE2 (signal peptide, CUB domain and EGF like domain containing 2)
- SLC1A1 (solute carrier family 1 member 1)
- SLC39A6 (solute carrier family 39 member 6)
- TCN1 (transcobalamin 1)
- TFF1 (trefoil factor 1)
- TFF3 (trefoil factor 3)
- TOX3 (TOX high mobility group box family member 3)
- TSPAN13 (tetraspanin 13)
- VCAN (versican)
- XBP1 (X-box binding protein 1)

Down-regulated or lower (43):
ADRB2 ANXA1 ASNS ATP6V1D AXL CCL2 CCN1 CD9 CDH2 CDKN1C CEP70 DPYSL3 EFEMP1 EIF5A FAM171A1 FN1 FOSL1 GNAS ID2 MT1E MT1F MT1G MT1HL1 MT1M MT1X
MT2A ODC1 PALLD PDGFC PDLIM3 PEG3 PTX3 RTN1 SERPINE1 SPARC SSBP2 TCF4 TM6SF1 TMSB15A TNNT1 TRBC1 TUBB6 WT1
